Gene list: CPC006 SW620 6H-vx-680-10.0
Species: Homo sapiens
Database: Enrichr library LINCS L1000 Chem Pert
Set type: genes differentially expressed after treatment with a drug or compound
Resource: https://clue.io/

Up-regulated or higher (34):
- ATN1 (atrophin 1)
- NOTCH1 (notch receptor 1)
- CCL8 (C-C motif chemokine ligand 8)
- NR3C1 (nuclear receptor subfamily 3 group C member 1)
- PIN1 (peptidylprolyl cis/trans isomerase, NIMA-interacting 1)
- CACNB2 (calcium voltage-gated channel auxiliary subunit beta 2)
- CEND1 (cell cycle exit and neuronal differentiation 1)
- ADSS2 (adenylosuccinate synthase 2)
- AGER (advanced glycosylation end-product specific receptor)
- FZD9 (frizzled class receptor 9)
- ACAT2 (acetyl-CoA acetyltransferase 2)
- ATP6V0A1 (ATPase H+ transporting V0 subunit a1)
- ASRGL1 (asparaginase and isoaspartyl peptidase 1)
- BLOC1S1 (biogenesis of lysosomal organelles complex 1 subunit 1)
- ADRA1A (adrenoceptor alpha 1A)
- DMAC2 (distal membrane arm assembly component 2)
- KBTBD11 (kelch repeat and BTB domain containing 11)
- CMAS (cytidine monophosphate N-acetylneuraminic acid synthetase)
- MTCL1 (microtubule crosslinking factor 1)
- ABR (ABR activator of RhoGEF and GTPase)
- DOCK6 (dedicator of cytokinesis 6)
- IPO9 (importin 9)
- ANKRD12 (ankyrin repeat domain 12)
- ASB4 (ankyrin repeat and SOCS box containing 4)
- CD209 (CD209 molecule)
- IL16 (interleukin 16)
- DLGAP1 (DLG associated protein 1)
- ITPKA (inositol-trisphosphate 3-kinase A)
- PTPN21 (protein tyrosine phosphatase non-receptor type 21)
- HESX1 (HESX homeobox 1)
- PTMA (prothymosin alpha)
- DDX27 (DEAD-box helicase 27)
- ABCC5 (ATP binding cassette subfamily C member 5)
- ASGR1 (asialoglycoprotein receptor 1)

Down-regulated or lower (18):
- ACKR4 (atypical chemokine receptor 4)
- ADCYAP1 (adenylate cyclase activating polypeptide 1)
- ARHGAP35 (Rho GTPase activating protein 35)
- ASMTL (acetylserotonin O-methyltransferase like)
- BCLAF1 (BCL2 associated transcription factor 1)
- C10orf95 (chromosome 10 open reading frame 95)
- CARMIL1 (capping protein regulator and myosin 1 linker 1)
- CBL (Cbl proto-oncogene)
- CFH (complement factor H)
- DICER1 (dicer 1, ribonuclease III)
- DPY19L2P2 (DPY19L2 pseudogene 2)
- GATA3 (GATA binding protein 3)
- HDAC6 (histone deacetylase 6)
- HEG1 (heart development protein with EGF like domains 1)
- HSD17B11 (hydroxysteroid 17-beta dehydrogenase 11)
- JPT2 (Jupiter microtubule associated homolog 2)
- MAPKAPK5-AS1 (MAPKAPK5 antisense RNA 1)
- SH3BP5 (SH3 domain binding protein 5)
